Organism: Mus musculus
Source: Enrichr library TF-LOF Expression from GEO (part 1 of 2)
Set type: genes differentially expressed after knockdown, knockout, mutation or overexpression of the named gene
Resource: http://www.ncbi.nlm.nih.gov/geo/

Up-regulated or higher (3855):
Ogfod2, Top2a, Capn2, Tk1, Resf1, Tmem176a, Rad51, P2ry6, Rsad2, Aldh9a1, Acsl6, Exosc2, Zbtb7a, Arih2, Usp39, Tinf2, Kalrn, Vps39, Mrfap1, Dgcr2, Arl16, Atp5pf, Tspan15, Nr2e3, Mettl6,
Mau2, Itgav, Coq7, Chkb, Ckmt2, Ppfia4, Ptcd2, Adpgk, Cse1l, Vat1, BC006779, Cnot4, Gstk1, Chac1, Ndufab1, Rpa3, Pak1, Trim47, Snurf, Slc25a11, Gas5, Vps37c, Mpp3, Ccpg1, Steap3,
Lenep, Fip1l1, Nudt6, Nlrp4c, Clptm1l, Tubgcp3, Arhgap24, Rab40b, Chm, Erlin1, Rab10, Dnpep, Ncor2, Ddx3y, St6galnac2, Cox6b2, Osbpl5, Hnmt, Hipk2, Gm16409, Cdh6, Sord, Xdh, Atp6v0e2, Ckm, Smg5,
Plpp3, LOC100505088, Mapk6, Ajuba, Ppm1b, Eif4e, Il1rn, Irak1, Gm3150, Adprh, Timm10b, Eef1a1, Lpgat1, Helz, Npm1, Evi5, Rbm39, Eef2kmt, AA409016, B3galt1, Nudt13, Rhbdd3, Ndufb9, Ppp3ca, Kctd1,
Cacnb3, Slc25a13, Tagln, Itgb2l, Usp10, Nfatc2, Galnt2, Rpp40, Rgs11, Wnt10a, Sox17, Etnk1, Hars1, Rmnd1, Rps12, Akirin2, 9530053P14Rik, Septin5, Itpr2, Id4, Efna1, Grk5, Prepl, Plpp2, Gm10244,
Antkmt, Caskin2, Coprs, Polr3g, Pnlip, Plaa, Septin7, Akap9, Fgd1, Ptpro, Afg1l, Surf4, A930012O16Rik, AF251705, Abcb7, Zdhhc14, Mis12, Stmn3, Golph3, Ubr2, Rad1, Ubqln2, Gadd45a, Mcmbp, Dram2,
Thpo, Ccrl2, Slc27a1, B4galt3, Zfp322a, Dram1, Higd2a, Coro6, Fabp4, Acot9, 5830469G19Rik, Cenpt, Tcp1, Mgl2, Hcfc1r1, Vmn2r88, Vegfb, Sdcbp, Lime1, Psma5, Utp11, Arap2, Tex2, Myoz1, Arhgap6,
Ech1, Mettl3, Ddx21, Thrb, Camsap1, Kpnb1, Ell2, Rdh10, Map7, Fas, Dock9, Cnppd1, Arhgef10l, Ccl6, Rbmx, Dhx9, Ndufa5, Tsc22d4, Rgs4, Vasn, Pa2g4, Nat1, Csta2, Ints15, Ly86,
Cstb, Chchd5, Lcorl, Slc39a7, Tbc1d10b, Znhit1, Zfp825, Cops6, Dnajc24, Tmem116, Nudcd2, Phip, Nudt16, Cdk2ap1, Neurl1a, Clstn1, Lrpap1, C6, Aldh6a1, Pmpca, H2-DMb2, Zfp57, Rab11b, Ppargc1b, Sfrp4,
Gal3st1, Eif6, Cdc42se2, Srp9, Slc37a2, Uqcrfs1, Serf2, Wnk2, Mrps17, Aox1, Psmd5, Snrpd3, Esam, Ifrd1, Cln3, Arhgdig, Prpsap2, Idh1, Hspb8, Bbs2, Akirin1, Cflar, Psmb6, Qtrt1, Mfn1,
Pmm2, Myh3, Rpl31, Acacb, Anp32e, Ost4, Rabac1, Sike1, Nr2f2, Exoc4, Smo, Pomgnt1, Tmed9, Tex10, Bbln, Dclk1, Mrps33, Naa38, Ptrh1, Pmm1, Isca1, Meg3, Snhg5, Rnf34, Pde7a,
Psmd11, Socs6, Pdcd6ip, Ndufa12, Cgref1, Mpst, Nop58, Rpl37a, Chmp4c, Arpc5, Prickle1, Rad23a, Npdc1, Map2k3, Patz1, Rffl, Dmxl1, Bgn, Mmachc, Mpc2, Atp5po, Poglut1, Nmt1, Ank, Ncbp1,
Ldhb, Acsf3, Morf4l1-ps1, Fam162a, AB041803, Grhpr, Tprkb, Pole4, Mgst1, Gnb2, Prrx2, Arpc2, Chst7, Rpl27a, Shmt2, Trub2, B4galt6, Cluh, Musk, Tpcn1, Ca4, Ppp1r3c, Itga9, Kdr, Mtss1,
Tfb2m, Exosc4, Fign, Crk, Pofut2, Olfm1, Tmem43, Timm17a, Wdr1, Clec4b1, Tlcd1, Hsd3b3, Dstyk, Smu1, Trim27, Acox1, Gm1976, Csde1, Irgm1, Pcsk5, Hoxb2, Il6st, Mrpl55, Ctdsp1, Mitf,
Cwc27, Adhfe1, Clip1, Fam117a, Agfg2, Sec61g, Tmem140, Cenpb, Fancc, Uck2, Gmpr, Akr1b1, Xtbd1, Mroh1, Nes, Gpat4, Kcnq5, Rhou, Hexb, Dck, Ndufa10, Calm3, Rtraf, Castor2, Tnk2,
Krt10, Cd36, Arhgef10, Rpl7, Cars1, Agk, Acbd3, Dusp26, Dnajc27, Bzw1, Amy1, Washc3, Prpsap1, Coa5, Dusp6, Cmip, Cnpy2, Phka1, Drap1, Pex3, Vwa8, 1810044D09Rik, Mrpl23, Tbpl1, Ear2,
Dtwd1, Spryd4, 9430041P20Rik, Pola2, Sin3b, Tmem131l, Rab21, Eif3f, Parp1, Asb4, Rsrc2, Amz2, Snapin, Sap18, Sbds, Hltf, Cgnl1, Isoc1, AI503316, Ppif, Rps6ka3, Podxl, Rcn2, Hmgcr, Ica1,
Mrpl28, Pop5, Ppara, Bckdhb, Extl3, Casp9, Col4a5, Mgat2, Etfdh, Dazap1, Atg3, Serpinb6a, H2ac23, Gng11, Mras, Ckap2, Ctss, Mthfr, Gnpda2, Prdm4, Prelid1, Casp7, Sharpin, Sack1g, Neo1,
Rln1, Son, Cenpa, Tfcp2l1, Ldb3, Septin4, Acbd6, Emg1, Api5, Thbs4, Cfap410, Ran, Dpp6, Bcl2l2, Rps18, Nol3, Cdkn1b, Phactr2, Gata2, Eml6, Slc38a10, Col3a1, Glrx3, Wdr12, Dpf3,
Xpo1, Lamb3, Pigq, S1pr1, Cct8, Anp32a, Tmtc4, Fkbp3, Mrpl11, Ccnf, Dbi, Marveld1, Uqcrb, Rpl38, Tm7sf3, Dlc1, Cyp19a1, Col1a1, Ptgr2, St3gal4, H2-Aa, Dbndd1, Tcea2, Prickle4, Fkbp4,
Rpusd4, Mrps30, DUSP13, Slc25a39, Zfpm2, Pot1a, Tmem50b, Asah2, Tango2, Elp4, L2hgdh, Shank3, Ankrd40, Pde8a, Stimate, Parl, Ivd, Myof, Stx4a, Cuedc1, Alpl, Trp53inp2, Cmpk1, Cnep1r1, Fzd7,
Nhp2, Atp5mc3, C1qc, Gtpbp1, Arf6, Actr3, Lox, Pcdh7, Hsp90aa1, GM19482, Mtrex, Pygo2, Gapdh, Lpin1, Zfand2a, Sycp3, Cd81, Rbm7, Slc30a4, Chek2, Grtp1, Camkk2, Niban2, Antxr1, Arhgef12,
Bloc1s5, Sema3a, Rhoc, Rtn4ip1, Asph, Itsn1, Lsm4, Pold2, Rnf130, Sp1, Etfb, Pdk2, Tha1, Chrac1, Rpl26, Tgfb2, Gclc, Samm50, Gfm1, Spc25, Vcf1, Pla2g12a, Pim1, Cd48, Jund,
Pnet-ps, Hnrnpm, Eif2ak3, Cyp27a1, Pex39, Safb2, Hsd17b10, Ppp6r3, Acta1, Scube2, Sppl2a, Psmd6, Picalm, Naf1, D11Ertd326e, 2900086B20Rik, Tecr, Brd3, GM19831, Unc119b, Vma21, Cln6, Itga6, Mrpl19, Med17,
Spart, Zbtb22, Ppp1r11, Coro1a, As3mt, Gpbp1l1, Epb41l4b, Atp5pb, Retreg2, Rad17, Tmem106c, Gps1, Cldn1, Utp6, Tmem179b, Nfatc2ip, Klf15, Shmt1, Pcnp, Gid8, Pgm2, Brd8, Mrpl58, Evc, Wtap,
Mttp, Pja1, Nfyb, Trpc3, Ctsz, Dvl1, Klf9, Steap4, Rbp7, Polr2g, Ccdc34, Atosb, L1cam, Zfp329, Mccc1, Plcb2, Stom, Txn2, Gm13363, Acot10, Mki67, Smim3, Ctf1, Zdhhc6, Slc15a5, Gpx4,
Micu1, Gphn, Gnpat, Sfn, Dnm1l, Med28, Rbbp4, Rragc, P2ry1, Angptl6, Etfa, Scyl1, E2f5, Cspg4, Med8, Phtf1, Cacfd1, Lpl, Eif3j2, Acp1, Cirbp, Art5, Hoxb9, Dhrs7b, Pcbd2,
Dhrs3, Tfcp2, Alg12, Copg2os2, Arl4a, Mnat1, Gm10335, Pgd, Itfg1, C1qb, Hikeshi, Peak1, Agap1, Ppp5c, Gimap6, Prkg2, Gba2, Ctnnb1, Smarca2, Cpeb3, Cdk5, Idh3g, Psmg1, Adamts15, Cryzl1,
Plxdc1, Cyp2c55, Bphl, Fam89a, Gemin6, Zfp277, Uba1, Bub3, Tufm, Rnh1, Nrdc, BC090627, Vcl, Sri, Cotl1, Gsn, Gm20559, Fndc1, Mad2l1bp, F2rl1, Mapk9, Ascl2, Rab28, Ppp4c, Slc25a29,
Sgcg, Igbp1, Agbl5, Wdr36, Mcl1, Nectin3, Cox20, Pnkd, C030006K11Rik, Lipe, Dele1, Ttc4, Vamp5, Clcf1, Prkag2, Akna, Nomo1, Lage3, Clic4, Ccl11, Naa35, Ccdc22, Ltap1, Stk17b, Aph1a,
Ipo8, Arsg, Cenpk, Hoga1, Tex261, Ndufv2, Mpnd, Snrnp70, Topbp1, Gfpt1, Tacc2, Wipi1, Agpat3, Lilrb4a, Sesn1, S100a4, Ceacam14, Slc48a1, Pvr, Slc30a2, Nup62, Pdk3, Igh-VJ558, Cd68, Cyp2j6,
Cdk5rap1, Tmem19, Bicc1, App, Slc66a3, Dna2, Gm10129, Adam2, Mxra8, Pias3, Atp5f1a, Lactb2, F8a, Ntan1, Laptm4b, Wfs1, LOC100045866, Rasl12, Ntn1, Lin37, Usp21, Rhoa, Smarca4, Cul1, Entpd5,
Slc3a2, Nars1, Rps27a, Ginm1, Eif3m, Ttll1, Rrs1, Vps26b, Prxl2a, BC026585, Mkrn1, Psmd1, Fgfrl1, Ms4a6c, Cyb5d1, Rps3, Nip7, Ankrd17, Stard7, Enoph1, Vmp1, Smarcb1, Cd200, Scn3b, Bach2,
Cdpf1, Nfu1, Fnbp1, Rhog, Bap1, Ttc39c, Nfib, Cav1, Fxr1, Bud13, Ing4, Ccdc77, Foxj3, Scel, Spcs3, Gna13, Acot2, Cth, Esrra, Ssb, Mdm2, Bdh1, Fam216a, Tor1aip2, Cyfip1,
2510002D24Rik, Cldn25, Gramd2b, Ptges3, Arpc5l, Ankrd24, H19, Decr1, Chd4, Dhx38, Slc31a1, Nf2, Ndufaf5, Smim26, Polr1c, Actn2, Ckap4, Srsf1, Fem1b, Flvcr1, Zfyve21, Gclm, Vps41, Cox7a2l, Sun1,
Ankrd2, Aebp1, Dnajc15, Plekhf1, Plxnb2, Fam53c, Pole3, Zbtb7b, Mt2, Rasd2, Phxr4, Mta3, Pvt1, Hspa1a, Phkb, F11r, Fuca1, Ephb2, Tesk1, Supt20, Ppp1r8, Ppa2, Gm7008, St3gal3, Dctn6,
Mat2b, Rabl6, Nup93, Amigo1, Psmd2, Gm3081, Dop1b, Naa40, Mthfsl, Cox4i1, Zcchc7, Mccc2, Tmem191, Peg3, Fbxw7, Tie1, Mlxip, Ska2, Hnrnpa2b1, Sucla2, Wdr20, Pln, Tsr3, Col14a1, Mageb3,
Zmynd11, Rps7, Sumo1, Alad, Galm, Tgfbi, Abcc9, Med1, Galns, Sdad1, C80913, Cox14, Tuba3a, Oxsr1, Rassf9, Stk24, Ikbkg, Prkaca, Gm8479, Tmed7, Nme3, Adk, Cdh23, Tex56, Rrbp1,
Krt79, Abhd12, Cd151, Aff4, Pigu, Chpt1, Ap3s2, Mrpl35, Tmem120b, Srsf4, Gnl1, Pfn2, Mpeg1, Blnk, Psme4, Sox6, Smc5, Tbce, Csl, Chac2, Rab3gap2, Hsd17b8, Srr, Ackr3, Cav3, Xirp1,
Lasp1, Syn2, Ankrd13c, Man2a1, Cpt2, Prkcb, Tyw5, Xrcc5, Arx, Dnajb11, Med27, AI413582, Csrp3, Pacs1, Scarb2, Coq9, Eif3c, Ppp2r2d, Hs6st1, Zfp707, Sema6c, Psmd13, Akr1b10, Aven, C2cd3,
Lrba, Lama3, Cxxc1, Egfl7, Lrpprc, Lyst, Trap1, Opa1, Pax6, Cks1b, Boc, Ptpn12, Rgs2, Cct5, Klhl2, Plin4, Nsmce1, Pip4k2a, Srpra, Ets1, Stxbp4, Asb3, Ubn1, Slc35e4, Mb,
Birc5, C2cd2, Tmed10, Med15, Hypk, Rps27l, Slc7a6, Itgae, Nek7, Ndufb11, Mterf2, Mettl5, Pygm, Ube2g2, Slc1a1, Kitl, Cops9, Adam19, Ik, Cdc50b, Ssr4, Clpp, Ndufs2, Phb1, Asb15,
Aqp1, Scamp3, Manba, Slco1a5, Ndufs8, Nfat5, Anxa8, Tbrg4, Lonp2, Dock6, Cklf, Nfkbie, Lsm3, St6galnac6, 2410004B18Rik, Trip10, Sec24c, Gpc1, Pcsk4, Amph, Srpk3, Jup, Tmem151b, Commd9, Setd4,
Zranb2, Stard8, Aldh1a1, Mbd1, GM20195, Rgs3, Ccdc50, Ormdl1, Slf1, Crb3, Cybb, Pdzrn3, Cbfa2t3, Mtmr9, Ablim1, Ntn4, Tm2d1, Tcf4, Ntf3, Cox16, Pdxdc1, Ino80e, Svs4, Znhit3, Syngr2,
Farp1, Ccr1, Cpox, Mtmr10, Daglb, Dag1, Mfn2, Ahnak, AI317395, Pbx1, Fars2, Slc39a14, Rpl10, Nras, Mrm3, Tug1, N4bp1, Urod, Sult1a1, Lmna, Tfpi, LOC100044627, Rsl1d1, Zmiz2, Pcgf6,
Ppib, Cxcl12, Col1a2, Sash1, Slc35e1, Mrpl27, Cox17, Fus, Ube2c, Mms19, Hebp1, LOC100505062, Ppargc1a, Uap1l1, Adi1, Fstl1, Gnb1, Cdk7, Pou6f1, Dbt, Rnf19b, Endou, Gucy1b1, Ssr1, Mrpl32,
Wbp1l, Elmod3, Cdh4, Cnot6l, Sf3b2, Znrf2, Gata1, Mpp2, Cbx1, Dnm3os, Foxo3, Pccb, Rbx1, Cracr2b, Erp29, Pag1, Ubb, Ampd2, Cct7, Hint2, Hdac5, Anapc2, Ndufb5, Ddit4l, Icam2,
N4bp3, Usp15, Cpeb4, Rps6-ps4, Snrk, Yif1a, Ccdc166, Bcl2l13, Cryab, Masp1, Trib3, Cd74, Wdr6, Clcn1, Hsdl2, Stap2, Tbx2, Setd6, Prdx5, Osbpl9, Oga, Polb, Lmod2, Czib, Ndrg4,
Zfp810, Mid2, Gpcpd1, Ms4a7, Tmed5, Ndufa8, Zbtb25, Slc5a9, Ptgs1, Ddx56, Eng, Grpel2, Get4, Ubxn4, Tm4sf1, Ndufa3, Dhrs13os, Lpp, Gm10835, Tubb5, Ago2, Crim1, Exosc9, Ednra, Ube2z,
Rab4a, Gfap, Commd5, Calhm5, Tmem62, Tox, Rwdd3, Gdi2, Rtf2, Sec16a, Pnpla7, Vwa5a, Scrib, U2af1l4, Nde1, Nt5dc3, Golga5, Zmpste24, Casp6, Mecr, Tle4, Ascc2, Slc30a5, Cyp4b1, Rcor1,
Nudt1, Tpgs1, Wwp1, Fbp2, Cox5b, Tob1, Mrpl9, G730046D07Rik, Ppp1r1a, Il6ra, Rapgef3, Tmcc2, Rps20, Ccl25, Rpa2, Abcc5, Rpl17, Rsph6a, Tmem141, Slc12a5, Psmb2, Tshz1, Ptrh2, Add1, Cdkl2,
Cpeb1, Rpl27, Eef2k, Arhgef2, Tial1, Atp2a3, Ergic3, Degs1, Mlxipl, Ncam1, Ddx50, Amot, C030034L19Rik, Zfp35, Actn1, Acadm, Jkamp, Abhd6, Ucp3, Gba1, Snrpe, Gnptab, Tnrc6a, Ube4a, Rps14,
Tomm20, Alas1, Epn2, Ift140, Cdc37, Lgmn, Dnmt3a, Prpf38b, Ears2, Pdk4, Slc46a3, Prdx3, Vps53, Iqsec1, Pfn1, 4933429H19Rik, Acot1, Slc43a3, Phpt1, Vdac1, Hoxa3, Atp11a, Ap3s1, Svbp, Skp1,
Slc38a3, Lars1, Inhbb, Cycs, Eif3a, Adgrl4, Cs, Pef1, Plcd1, Arfrp1, Efemp1, Racgap1, Pi4ka, Atp5mc1, Usp11, Coq3, Stag2, Tomm22, Rc3h2, Eed, Ppp1r2, Gjc1, Gpam, Retn, Prpf19,
Trmt112, Pex19, Mob1a, Cald1, Il15, B430305J03Rik, Vmn1r187, Ofa, Cby1, Sod2, Dtymk, Wdr33, Iscu, Clock, C130006E23, Spock2, Fastkd1, Nono, Dhodh, Plgrkt, Zfand3, Ubl7, Sgcb, Osbpl6, Ypel5,
Ldaf1, Ssx2ip, Mylk, Mcrip1, Mcm7, Kif5c, Sesn3, Coq5, Kdm5a, Fitm1, Vim, Myl9, Myoc, Pank1, Bscl2, Pts, Itgb4, Pmepa1, Ski, Arrb2, Rnf187, Creb3, Pithd1, Gdi1, Prpf8,
Stt3a, 4933411K05Rik, Ergic1, Arl6ip6, Atp2c1, Prkg1, Tada3, Shf, Epsti1, Sigirr, Rapgef1, Eif3g, Cbfb, Zfp526, Slk, Prodh, Pcca, Dipk1b, Fabp5, Igf1, Slc41a2, Pigk, Ca1, Ppp3r1, Rnf114,
Srsf3, Ufsp1, Lifr, Nphp1, 2610042L04Rik, Eif4g2, Pabpn1, Me2, Ppp1r7, Rpp21, Cav2, Gpx1, Map2k3os, Ddx41, Xpo7, Etaa1, Sdc1, Osbp, Zscan21, Rassf3, Gstm5, Zfp709, Tfec, Gatad2b, Rab1b,
Rnaset2a, LOC171588, Top1mt, Ctdnep1, Cd6, Npc2, Lrrc41, Myh2, Morf4l2, Vopp1, Lgals1, 4930591A17Rik, Brwd1, Actn3, Zfp704, Washc4, Id2, Erh, Mcrs1, Nherf2, Hadha, Fpgs, Dld, Srrd, Smarcal1,
Tspan2, Rufy1, Ncoa1, Lyrm1, Taf1d, Ipo7, Ifi27l2a, Hspb1, Gkap1, Hpcal1, Zfp386, Sec14l1, Ndufa9, Ndufa7, Tmco6, Atp5pd, Snx19, Os9, Klf13, Atxn2, Pdgfa, Ro60, Tril, Rab5c, Tardbp,
Plin2, Aopep, Hoxa7, Igkv9-120, Tssc4, Kif3a, Zfp706, Sox18, Cnot6, Tubb2a, Bcl7c, Cytip, Cyth1, Fam50a, Tmem63b, B3galt2, Gpnmb, Timm22, Atp9b, Bin1, Esyt1, Bmp6, Atp13a3, Bex1, Kcnj8, Rps8,
Kctd14, Hs2st1, Sgk3, Ppih, Ube2m, Fbln1, Myo1g, Slc25a42, Nhsl2, Hyi, Zfp955b, 2310075K07Rik, Nop53, Usp14, Sdha, Phaf1, Igh-V7183, Rala, Rnf2, Bicd2, Rai14, Dab2ip, Hoxc13, Pde2a, Nt5c3b,
Psat1, Rdh13, Dynll1, Klhl22, Thnsl1, Glycam1, Ccdc71l, Eif1ax, Tmem101, Coq8a, Trpt1, Ddx24, Adipor2, Fkbp11, Dctn1, Htatsf1, Sim1, Mrpl54, Gcdh, Ccr5, Eepd1, Ndst1, Bcdin3d, Tek, Rngtt,
Smc3, Derl1, Spef1, Klhl21, Actrt1, Tec, Pgp, Ctnna1, Eif5b, Chrdl2, Wnt5a, Gpa33, Sumo3, Hspa12b, Cebpg, Trmt10a, Mtx2, Mrpl18, Slc39a6, Gadd45gip1, Limch1, Gpr34, Rccd1, Rdm1, Lpcat3,
Ssbp2, Calm1, Ociad1, Acad9, Acsl1, Pip4k2b, Pex11a, Elk3, Rbfox1, Flcn, Cradd, Card10, Pom121, Rhoq, Prg4, Ythdf3, Maged2, Tas2r119, Rrp9, Zfp318, Utp20, Rarres2, Nabp2, Numb, Mrpl33,
Ythdf2, Serac1, Dlat, 2210419D22Rik, Rbpms, Rpsa, Dnmt1, Scin, Adgrg1, Rnf13, Psma3, Mia3, Ikzf4, Serpinb7, Reep5, Tmem184c, Wnk1, Taok1, Map3k4, Krt8, Dhrs4, Spg21, Nherf4, Gm8615, Idh2,
Haus6, Tbx18, Nrp1, Glipr1, Spdl1, Xpa, Nup160, Mrpl22, Scx, Bcl2a1d, Lgi1, Rnps1, Epb41l1, Gstp1, Dhrs1, Ghr, Srgn, Chst15, Zng1, Dclre1b, Poglut2, C1qtnf3, Caprin2, Smpd4, Ms4a6d,
Ndfip1, Ppil2, CYHR1, Hoxa5, Myct1, Hmga2, Slc60a1, Pias1, Vps26c, Itgb1, Adam7, Sms, Gtpbp2, Mnd1, Srsf2, Tpd52, Rbp4, Polr2d, Maf1, Fhod3, Pmpcb, Ssrp1, St8sia1, 4930544G11Rik, Aldh7a1, Sirt3,
Slc30a9, Siae, Rela, Ccdc97, Dcun1d5, Sh3kbp1, Tcf21, Eral1, Fzd6, Marchf2, Fbf1, Ppp1r10, Tada2b, Rab31, Ikbkb, Rpl35, BC046331, Hbp1, Cds2, Aktip, Jmjd7, Lzts2, Acadsb, Ccn3, Robo4,
Ndufs7, Irs2, Akr1b8, Mcrip2, Wdr13, Nap1l1, Rps17, Myog, Add3, Parp4, Mtmr6, Pradc1, Siah2, Mzt2, Sult1c2, Fzr1, Setd3, Dbnl, Dennd5a, Kcnn2, Lyz1, Nrg3, Sys1, Mtmr7, Fbxo38,
Pcyt1a, Cdc42ep3, Slc25a25, Riox2, Kcnq2, Jun, Snrpd2, Zbtb8os, Gmnn, Tut7, Sel1l3, 5830485P09Rik, Hk1, Tmed1, Ankrd46, Zkscan14, Ca14, Gjb2, Tab3, Pigc, D16Ertd472e, Nop10, Arhgap12, Lrrc8a, Bud31,
Kcna7, Bcap29, Rbm38, GM20299, Nfe2l1, Gfod2, Kpna2, Ptrhd1, Ahsa2, Selenop, Rpl13a, Prkcq, Wwc2, Ap3m1, Arrdc4, Bckdha, Fundc2, Rpl24, Tbx15, Rin1, Nub1, Tubgcp4, Zmym3, Tsen15, Tamalin,
Tmem38b, Mrpl15, Nsmf, Plaat3, Lrrc51, Dnajc18, Nos3, Ptcd3, Seh1l, Fktn, Fxn, Pkia, Tnrc6b, Six3, Gpt, Dpagt1, Gpsm2, Gm10128, Tpm1, Zbtb11os1, Tmem167, Myef2, Rhbdl1, Cr1l, Ryr3, Tcf12,
Osbpl1a, BC017643, Tmem158, Fabp7, Myl4, LOC100044508, Abcc2, Prkd2, Atraid, Dbh, C1galt1c1, Hspa14, Mbp, Lama4, Pdhb, Nabp1, Lancl1, Meig1, Htatip2, Tor1a, Ube2e3, Traf3, Vps9d1, Dipk2a, Nudt7,
Eif2b5, Cdc23, Six4, Bex3, Igf2, Atp7a, Plod2, Acyp2, Acot13, Zfp91, Phax, Gata4, GM19420, Dpm1, Cggbp1, Tmub2, Ank3, Dtx2, Rps6kb1, Dhdds, Exosc1, Slc40a1, Klhl13, Plp2, Scrn3,
Gtf2i, Gm11517, Fastkd2, Sars1, Cep85, 9130401M01Rik, Poldip2, Dcbld1, Cdc5l, Rrp12, Sec23ip, Cab39l, Flad1, Adamts4, Art1, Cdk5rap3, Fancm, Slc35a4, Aldh18a1, Prkar1a, Acot6, Rnf20, Ndufc2, Eci1, Tbc1d8,
Map1b, Aamp, Immt, Pcnx1, Vps35, Evl, Cdc42se1, Cd47, Tnfrsf21, Coq6, Fgf22, Zfp101, Syne1, Cnih4, Gng5, Ppcs, Ecd, Dpcd, Hoxa9, Pip5k1a, Tmem80, Fndc10, Ermp1, BC022687, Anxa1

Gene list: yy1 22711985 skeletal muscle lof mouse gpl8321 gse39009
Study: GSE39009
